# Nevirapine-250 uM in DMSO-Rat-Primary rat hepatocytes-1d

Organism: Rattus norvegicus
Source: Enrichr library DrugMatrix
Set type: genes differentially expressed in rat or human cells and tissues after a compound
Resource: https://ntp.niehs.nih.gov/drugmatrix/

Up-regulated or higher (281):
Slc16a3, Serp1, Ldha, Rps10, Cyp51, Spcs3, Ran, Copz1, Cope, Fam216a, Bnip3l, Msmo1, Glul, Sc5d, Cr1l, Pgk1, Ctsl, Dohh, Gspt1, Mtus1, Tbca, Itih4, Swi5, Slc2a1, Hnrnpa1,
Itih3, Araf, Manf, Trpc4ap, Tuba1b, Adm, Psma4, Oser1, Sephs2, Lypla2, Psma5, Pnp, Dus1l, Btg2, Hprt1, P4hb, Lurap1l, Cldn3, Stip1, Ppp1r15a, Dnajc3, Pck1, Psme3, Egln1, Sult1a1,
Ssr2, Dstn, Apoc1, Map2k1, Nop53, Vkorc1, Ybx1, Vtn, Gsta2, Csrp1, Rufy1, Ndufb8, Gtf2b, Epcam, Fam111a, Atf3, Cd63, Agt, Cox17, Ctsd, Hbp1, Gfer, Pelo, Usp18, Cog2,
Ppp3ca, Akr1c14, Nme1, Tubb5, Cd14, Eif4e2, Dot1l, Acsl1, Rpl6, Churc1, Pkp2, Ppp2r1b, Srsf5, Ephx1, Pdia4, Fam162a, Acadm, Map2k5, Mrpl28, Gnai3, Tpm4, Serpina3c, Fgb, Anxa5, Ethe1,
Tagln, Acaa1b, Fam107b, Rps3a, Cdv3l1, Cnn2, Ang, Rnh1, Apoa2, Skic8, Pmvk, Ypel3, Plekhb2, Hspb8, Lamp2, Serpina10, Chmp5, Ddx50, Rbm10, Coq4, Plat, Sdc2, Dgat2, Insig2, Slc35f5,
Serping1, Cuta, Pabir1, Tes, Tmed2, Cavin3, Rbpms2, Grpel1, Zfp36l1, Timcc, Fetub, Pdia3, Comt, Fez2, Xylb, Bag3, Alb, Gdi2, Cxcl1, Shmt2, Mapk6, Tmem222, Cox7b, Nsa2, Fabp1,
Ankrd13c, Cltc, Clu, Tubb4b, Xpo1, Lamp1, Hspa8, Cyp3a18, Sult1e1, Ncl-ps1, HSD3B, Atp5pb, Ahcy, Fads1, C13h1orf115, Degs1, Tram1, Cdc50a, Skap2, H1f0, Ddx39a, Snapin, Smim7, Commd8, Azgp1,
Pigu, Slc3a2, Arih1, RGD1565157, C1h11orf98, Serpina3n, Mgmt, Sms, Hhex, Fat1, Cox18, Stk10, Lamtor1, Pgrmc1, Casp7, Mtmr11, Arl6ip5, Nr0b2, Zwint, Acaa2, Egln3, Fermt2, Tpp1, Cyp3a23-3a1, Apcs,
Mgat3, Abhd17c, Adh1c, Npm1, Atp6v0b, Dsp, Rsad2, Rps11, Gstp1, S100a10, Psmd2, C1s, Timm8a1, Ttc1, Vdac2, Gc, Depp1, Eif2s2, Hspa5, Rps5, Hadhb, Kmt5c, Atp6ap2, Smad5, Nek9,
Herc4, Ptprj, Tecpr1, Hikeshi, Lcn2, Pole4, Ptpn21, Mterf4, Wbp2, Rmi1, Lrrc42, Ndrg1, Plin3, Hnrnpf, Dnajb9, Pttg1ip, Psmc1, Dio3, Pgap6, Ppif, Tmed10, Bri3, Eif5, Serpina3m, Scp2,
Mrpl53, Ninj1, Wbp1l, Retsat, Cnot8, Prph, Litaf, Tmem175, Tmbim6, Rpl10, Vegfa, Slc22a1, Hsd3b7, Psma2, Plg, Hmox1, Ccng1, Gbe1, Pgam1, Coa5, Kcna2, Acta2, Dnase2b, Creg1, Mfn2,
Itprid2, Acads, Grn, Pdk1, Ldhal1, Smox

Down-regulated or lower (319):
A2m, Acad8, Acadl, Acp6, Acy1, Agl, Akr1a1, Akr7a3, Aldh3a2, Anapc11, Aplf, Apoa1, Apoe, Arhgef7, Arl6, Armc10, Armcx3, Atg101, Atosb, Atp13a1, Atp5f1a, Atp5mc3, Atp5po, Atp6v1c1, Babam2,
Bcap31, Bckdhb, Bex3, Bloc1s2, Brox, Bsg, Btf3, Bzw1, C17h6orf62-ps1, C5h1orf174, Ca3, Cacul1, Calm2, Canx, Carhsp1, Cdc42, Cdh1, Cdh17, Cdipt, Cept1, Chordc1, Cib1, Ckap5, Clk4, Cnn3,
Cnp, Cnppd1, Cnpy3, Col4a5, Commd10, Cops2, Cops4, Cox7a2l, Cp, Cpb2, Ctsf, Cyb5a, Cycs, Cyp1a2, Cyp2c22, Cyp2c6, Dalrd3, Dars1, Ddx24, Diaph1, Dis3l, Dmac1, Dmap1, Dnpep, Dusp3,
Dync1i2, Dync1li2, Dynll1, Dynll2, Eef1b2, Eef1g, Eef2, Lbp, Eif2s1, Eif2s3, Eif3g, Emc10, Emc6, Ephx2, Esd, Etnk1, Fbh1, Fbl, Fbxo9, Fcf1, Flna, Fth1, G3bp2, Gabarap, Gadd45gip1,
Glod5, Gmppa, Gnb1, Gpnmb, Grhpr, Gstm1, Gsta3, Hbs1l, Hcfc1r1, Higd2a, Hmgn1, Hmgn3, Hnrnpm, Hrg, Hspbp1, Hspe1, Il15, Immt, Ints14, Ipo7, Itgb1bp1, Itpa, Jagn1, Kars1, Kgd4, L3mbtl2,
Lars1, Lgals3, LOC120101643, LOC685548, Lsm14a, Lsm5, Lsr, Lyplal1, Masp1, Mbd3, Mcee, Med20, Med23, Med25, Mesd, Mgst1, Mrpl10, Mrpl16, Mrpl45, Mrps12, Mrps23, Mrps25, Mrps7, Msrb1, Mtarc2,
Mtx2, Myadm, Nap1l4, Ndufa5, Ndufb11, Ndufs7, Nedd4, Nedd8, Nfe2l2, Nipsnap3a, Nlgn2, Nme2, Nme3, Nnt, Npepl1, Nploc4, Nrep, Nsmaf, Nudt21, Nxt1, Odc1, Ola1, Orm1, Osgin1, Ostf1,
Pacc1, Pacsin3, Palm2akap2, Park7, Pdcd6ip, Pecr, Pfdn1, Pfdn5, Phb2, Phpt1, Pitrm1, Pkig, Plbd2, Plgrkt, Plk2, Plpbp, Plpp2, Pmpca, Pnpla2, Poglut1, Polr2c, Ppa1, Ppp4r1, Prdx1, Prdx2,
Psmb3, Psmc2, Psmd3, Psme1, Psme2, Ptgr1, Ptpn11, Ptrh2, Puf60, Rab11fip5, Rab5if, Rack1, Rarres2, Rbis, Rbp1, Rexo2, RGD1561181, RGD1564906, Rhoc, Rmnd5a, Rnf10, Rnf130, Rnf181, Rnls, Rpl12,
Rpl23, Rpl39, Rps17, Rps19, Rps20, Rps8, Rpsa, Rtl8a, S100a16, Samm50, Sdhb, Sdhd, Sec11a, Septin9, Serpinb9, Sft2d2, Shfl, Sirt7, Slc22a18, Slc2a9, Slc38a4, Slc39a4, Slc48a1, Smagp, Snn,
Snrnp27, Snrpel1, Snw1, Snx5, Sod1, Sorbs2, Spp2, Sptbn1, Srm, Srp68, Ssna1, Stard7, Stmn1, Stx4, Sub1, Suclg1, Sypl1, Tacr1, Tagln2, Tars1, Tcea3, Tceal8, Tcp1, Tdrd7, Timm10,
Timm13, Tjp1, Tjp2, Tln1, Tm4sf4, Tmed9, Tmem11, Tmem128, Tmem134, Tmem150a, Tmem167b, Tmem205, Tmem256, Tmem98, Tmod3, Tnfrsf12a, Tomm22, Tpt1, Trappc1, Trappc2l, Triobp, Tspan3, Tst, Txn1, Txndc12,
Uba2, Ubl3, Ugp2, UGT1A6, Ugt2b15, Uhrf2, Upb1, Urah, Urm1, Urod, Usp3, Usp48, Usp5, Uxt, Vmp1, Wdr83os, Ythdf1, Zfand6
